Organism: Homo sapiens
Source: Enrichr library LINCS L1000 Chem Pert
Set type: genes differentially expressed after treatment with a drug or compound
Resource: https://clue.io/

Up-regulated or higher (73):
ACOX3, ADCY2, ANKRA2, ARHGAP28, ATF4, ATP6V1E1, ATRX, BABAM2, BATF, BCKDHB, BHMT2, BNIP3L, CA12, CA14, CBFA2T2, CDC42BPA, CDC45, CDK2, CHMP3, CLCN7, CORT, COTL1, CRK, DDB2, DEFB1,
DNAJC24, DNAJC9, DOC2B, DSG2, DTNB, DUSP3, DYRK1B, EHD2, EP400, FBXO38, FCGR2C, GABBR1, GM2A, GNB5, GNL3L, GPD2, GUF1, GZMH, HBS1L, IFT122, IGFBP1, JMJD7, LAMA2, LSM14A, MBNL2,
NAXD, NCOA3, NOTCH1, NVL, OGFOD2, OLR1, P4HTM, PDGFRA, PDPK1, PSMG1, PTK2B, RAB27A, RPL39L, SGCB, SLC5A6, TGFB1, TMEM94, TNFRSF11B, TRAF5, TRIM13, WASHC3, ZNF10, ZNF395

Down-regulated or lower (63):
ADM, ZXDC, EHMT1, CROCCP3, CLCA2, FUBP1, CDC42BPA, SNTB2, ZXDB, CDC14B, CAMK2B, KCNQ3, MTCL1, PODNL1, HNRNPH2, MELK, CLPTM1, RASGRP2, FAM234B, CLN3, CLEC7A, BBIP1, GCAT, DENR, ZWILCH,
DPT, CGREF1, HCN2, CHL1, AURKA, GJB3, HLA-DRA, BET1, CACNA1I, SEC61A2, PGRMC1, MST1R, LOX, CDC42, RPIA, TMCO1, LINC00574, CCL5, MFNG, AKAP13, FAM120A, FERMT2, AGL, ARNT2, IL13RA1,
ENPP1, GPRASP3, COX7A2, CCDC15, NUP62, IFI44L, EPHA3, SNHG20, TMEM230, COG7, IL16, ADRA1A, ABHD2

Gene set: CPC006 NCIH2073 6H-BRD-K31342827-12.12
